Gene set: Liver RNA M39 Module (Orangered4) PMID26900923
Species: Mus musculus
Database: Enrichr library HDSigDB Mouse 2021
Study: PMID:26900923
Set type: gene signatures collected for Huntington's disease research
Resource: https://www.hdinhd.org/

Genes (387):
Taf4, Bax, Slc30a3, Wnk4, Ankrd54, Asb6, Gpaa1, Dtx2, Tuba1b, Upf3a, Tfpt, Alkbh2, Raly, Unc119b, Tcf25, Nt5c, Slc25a2, Samd4b, Noc4l, Lrp10, Ccne1, Map1lc3a, Ifrd2, Prkag1, Map3k10,
Zbtb42, Rnf166, Cnot3, Rph3al, Bad, Ciao2b, Ap2a1, Ube2j2, Trim3, Pnpla6, Rnf8, Hmces, Egln1, Pex6, Slc4a2, Mif4gd, Capn3, Fam117a, Kctd2, Tprn, Dnaaf5, Ephb6, Zfpm1, Ppp1r12c, Csnk2b,
Porcn, Nudc, Snapc3, Gpn2, Rela, Amigo1, Rnaseh2a, Pfn1, Vmo1, Chrd, Stard3, Snta1, Mgat4b, Hinfp, Zdhhc14, Wdr13, Pdlim7, Csrnp2, Nxt1, Cmip, Syngr2, Usp35, Trmt112, Tbpl1, B4galt3,
Pde4a, Lrwd1, Klc2, Bin1, Mob2, Tlnrd1, Cactin, Pofut2, Rabac1, Nt5dc2, Sin3b, Leng9, Pygo2, Ptcd1, Dus3l, Mmp15, Rcc2, Inafm2, Ddx54, Rpp21, Ltbr, Orai1, Rfxap, Prrc2a, Cyb5r1,
Cpne2, Ifitm5, Cltb, Gas2l1, Ppp2r5d, Slc3a2, Usp21, Polr2a, Fam20c, Emc8, Adrm1, Ranbp3, Sart1, Pcgf6, Ppp5c, Ulk3, Mta2, Gpatch3, Fam50a, Csk, Zscan20, Sgf29, Pllp, Fbl, Lin37,
Hspb6, Asap3, Ung, Otub1, Adat3, Llgl1, Trim27, Atp6v0b, Tm2d3, Zmiz2, Alg1, Rhot2, Sap30, Mepce, Nlgn2, Aldoa, Ubtd1, Igsf8, Slc61a1, Gemin7, Fam89b, Spaca6, Mlf2, Rnf126, Card19,
Rmc1, Dus1l, Sertad1, Foxa3, Fam193b, Ss18l1, Tesk1, Amfr, Rpusd3, Srrt, Comtd1, Scaf1, Pomgnt2, Lrrc45, Cdc25a, Itpkc, Tmem41a, Rnf31, Trappc5, Tnfrsf12a, Sh2b1, Hmg20b, Mrpl38, Prmt1, Pafah1b3,
Ddx23, Saysd1, Gramd1a, Rabggta, Bloc1s4, Hsf1, Med17, Ppp1r14bl, Trip6, Dlgap4, Pkdcc, Pfkl, Ctu2, Dbf4, Ctdnep1, Rexo1, Snx15, Mbd3, Maz, Ap1g2, Rnasek, Ptov1, Fbrs, Apeh, Slc52a2,
Wdr70, Exosc6, Mboat7, Rbm42, Ctbp1, Mapk8ip3, Map2k2, Asb8, Dnm2, Gdi1, Tmem234, Mpp1, Lemd2, Sdhaf1, Lzts2, Vps37b, Inppl1, Snx25, Nxf1, Scrib, Zbtb17, Fez2, Gss, Fbxl14, Siah2,
Trir, Tusc2, Mypop, Stub1, Gpank1, Snrpb, Rnf25, Fcsk, Pgam2, Pak4, Traf2, Zdhhc18, Prcc, Plekhb1, Epn1, Kcnab3, Tmem141, Rnf10, Ric8a, Ccm2, Klc1, Hax1, Wdr62, Vars2, Pgp,
Sstr2, Cbr1, Lmna, Tbc1d10b, Tmem219, Tsc22d2, Lmo4, Mast2, Samd1, Zc3h10, Atg4d, Ighmbp2, Slc12a4, Pkn3, Eif6, Ankrd10, Crym, Ppm1m, Ampd2, Tfe3, Tbc1d25, Khsrp, Plekhj1, Ascc2, Thap11,
Cdk9, Plod3, Unc119, Dhx16, Otulin, Arl16, Bcl7b, Kcp, Rae1, Smpd1, Mier2, Snrnp70, Wiz, Sart3, Hras, Plpp2, Map3k11, Kmt5a, Wdr55, Tle6, Ube2m, Rfx1, Tax1bp3, Tspyl2, Mast1,
Foxp4, Cdk16, Acap3, Stk16, Tmf1, Gtf2ird2, Tmed1, Cyth2, Lyar, Mad1l1, Peg10, Hexim1, Pim2, E4f1, Chd4, Agap3, Tmem39b, Dohh, Vhl, Gatad2a, Eml3, Fam53c, Lrp3, Tmem115, Rasgrp4,
Phf23, Chmp7, Tfeb, Pde7a, Rpl10a, Sac3d1, Mrpl34, Fxr2, Mrps11, Trip10, Rnpep, Sf3a2, Pym1, Ncln, Raver1, Rec8, Flot1, Ssx2ip, Ilkap, Mvp, Ppp1r13l, Setd1a, Dvl1, Hps6, Strn4,
Tubb6, Tuba8, Zswim8, Znhit2, Trim32, Ubac2, Abhd8, Srf, Ankrd13b, Zcchc9, Tmc4, Rbm38, Hsf4, Cdk2ap1rt, Cdc37, Vps16, Npff, Rce1, Plcxd1, Dtnb, H2ax, Zc3h18, Arl6ip4, Rtkn, Mfsd2b,
Ccdc142, Polrmt, Otud5, Mars1, Rusc1, Szrd1, Fkrp, Itpka, Ccdc97, Pcgf2, Lrrc39, Itgb1bp1
